Gene set: CPC006 SKM1 6H-BRD-K64642496-40.0
Species: Homo sapiens
Database: Enrichr library LINCS L1000 Chem Pert
Set type: genes differentially expressed after treatment with a drug or compound
Resource: https://clue.io/

Up-regulated or higher (102):
- HTR5A (5-hydroxytryptamine receptor 5A)
- ARID4B (AT-rich interaction domain 4B)
- ACAA2 (acetyl-CoA acyltransferase 2)
- NRP2 (neuropilin 2)
- DOCK6 (dedicator of cytokinesis 6)
- GNAI2 (G protein subunit alpha i2)
- BRD3OS (BRD3 opposite strand)
- LOX (lysyl oxidase)
- PHKA1 (phosphorylase kinase regulatory subunit alpha 1)
- C2CD5 (C2 calcium dependent domain containing 5)
- IDUA (alpha-L-iduronidase)
- UBQLN2 (ubiquilin 2)
- ZNF148 (zinc finger protein 148)
- CHAC1 (ChaC glutathione specific gamma-glutamylcyclotransferase 1)
- NOX4 (NADPH oxidase 4)
- FSD1 (fibronectin type III and SPRY domain containing 1)
- NPBWR2 (neuropeptides B and W receptor 2)
- EPS8L1 (EPS8 signaling adaptor L1)
- CTSS (cathepsin S)
- HLA-DRA (major histocompatibility complex, class II, DR alpha)
- NOTCH2 (notch receptor 2)
- ITGA2B (integrin subunit alpha 2b)
- TXNRD1 (thioredoxin reductase 1)
- PCNA (proliferating cell nuclear antigen)
- MSX1 (msh homeobox 1)
- GCLC (glutamate-cysteine ligase catalytic subunit)
- APEH (acylaminoacyl-peptide hydrolase)
- TBC1D1 (TBC1 domain family member 1)
- TRIM13 (tripartite motif containing 13)
- STUM (stum, mechanosensory transduction mediator homolog)
- IGF1R (insulin like growth factor 1 receptor)
- FERMT2 (FERM domain containing kindlin 2)
- APOE (apolipoprotein E)
- LILRA5 (leukocyte immunoglobulin like receptor A5)
- DPT (dermatopontin)
- UBR7 (ubiquitin protein ligase E3 component n-recognin 7)
- DNTTIP2 (deoxynucleotidyltransferase terminal interacting protein 2)
- CEP104 (centrosomal protein 104)
- BAIAP3 (BAI1 associated protein 3)
- IL16 (interleukin 16)
- PLIN3 (perilipin 3)
- PPFIBP1 (PPFIB scaffold protein 1)
- FGFR4 (fibroblast growth factor receptor 4)
- CEP76 (centrosomal protein 76)
- CYP2E1 (cytochrome P450 family 2 subfamily E member 1)
- NAXD (NAD(P)HX dehydratase)
- C1QA (complement C1q A chain)
- TCF20 (transcription factor 20)
- KCNMA1 (potassium calcium-activated channel subfamily M alpha 1)
- HACD3 (3-hydroxyacyl-CoA dehydratase 3)
- MPZL1 (myelin protein zero like 1)
- ITFG2 (integrin alpha FG-GAP repeat containing 2)
- EI24 (EI24 autophagy associated transmembrane protein)
- ENPP1 (ectonucleotide pyrophosphatase/phosphodiesterase 1)
- ETV2 (ETS variant transcription factor 2)
- DYRK2 (dual specificity tyrosine phosphorylation regulated kinase 2)
- CCNC (cyclin C)
- DKFZP434A062 (uncharacterized LOC26102)
- AKAP13 (A-kinase anchoring protein 13)
- CPD (carboxypeptidase D)
- FAM234B (family with sequence similarity 234 member B)
- CCND2 (cyclin D2)
- ATP2B1 (ATPase plasma membrane Ca2+ transporting 1)
- XK (X-linked Kx blood group antigen, Kell and VPS13A binding protein)
- FBXO9 (F-box protein 9)
- MARS1 (methionyl-tRNA synthetase 1)
- LSM14A (LSM14A mRNA processing body assembly factor)
- PATJ (PATJ crumbs cell polarity complex component)
- ATP6V0A1 (ATPase H+ transporting V0 subunit a1)
- ADRA1A (adrenoceptor alpha 1A)
- ITGA7 (integrin subunit alpha 7)
- CHML (CHM like Rab escort protein)
- CALU (calumenin)
- CUL9 (cullin 9)
- PNP (purine nucleoside phosphorylase)
- CHRDL1 (chordin like 1)
- PRR14 (proline rich 14)
- AAK1 (AP2 associated kinase 1)
- APMAP (adipocyte plasma membrane associated protein)
- ASB4 (ankyrin repeat and SOCS box containing 4)
- CDC14B (cell division cycle 14B)
- ABR (ABR activator of RhoGEF and GTPase)
- COPZ2 (coat protein complex I subunit zeta 2)
- CYP2W1 (cytochrome P450 family 2 subfamily W member 1)
- STX1A (syntaxin 1A)
- ADH5 (alcohol dehydrogenase 5 (class III), chi polypeptide)
- TAF4 (TATA-box binding protein associated factor 4)
- NUDT9 (nudix hydrolase 9)
- CASKIN2 (CASK interacting protein 2)
- CDH3 (cadherin 3)
- DNMT1 (DNA methyltransferase 1)
- USP15 (ubiquitin specific peptidase 15)
- GRK6 (G protein-coupled receptor kinase 6)
- KCNA3 (potassium voltage-gated channel subfamily A member 3)
- CSK (C-terminal Src kinase)
- MICOS10P1 (MICOS10 pseudogene 1)
- ALG8 (ALG8 alpha-1,3-glucosyltransferase)
- ACLY (ATP citrate lyase)
- ASRGL1 (asparaginase and isoaspartyl peptidase 1)
- SFRP1 (secreted frizzled related protein 1)
- H2BC8 (H2B clustered histone 8)
- NOS2 (nitric oxide synthase 2)

Down-regulated or lower (54):
- ACOT9 (acyl-CoA thioesterase 9)
- ACYP2 (acylphosphatase 2)
- ADRB3 (adrenoceptor beta 3)
- AIMP2 (aminoacyl tRNA synthetase complex interacting multifunctional protein 2)
- AJAP1 (adherens junctions associated protein 1)
- AOAH (acyloxyacyl hydrolase)
- ARHGAP35 (Rho GTPase activating protein 35)
- ARMC9 (armadillo repeat containing 9)
- ATXN7L1 (ataxin 7 like 1)
- BCR (BCR activator of RhoGEF and GTPase)
- BEX4 (brain expressed X-linked 4)
- BTC (betacellulin)
- C11orf71 (chromosome 11 open reading frame 71)
- CASP6 (caspase 6)
- CCNF (cyclin F)
- CD24 (CD24 molecule)
- CDH2 (cadherin 2)
- CEP135 (centrosomal protein 135)
- CEP164 (centrosomal protein 164)
- CHAT (choline O-acetyltransferase)
- CLINT1 (clathrin interactor 1)
- CREB3L1 (cAMP responsive element binding protein 3 like 1)
- CYFIP1 (cytoplasmic FMR1 interacting protein 1)
- DDX18 (DEAD-box helicase 18)
- DENND5B (DENN domain containing 5B)
- DHRS2 (dehydrogenase/reductase 2)
- ECEL1 (endothelin converting enzyme like 1)
- EGFR (epidermal growth factor receptor)
- EPRS1 (glutamyl-prolyl-tRNA synthetase 1)
- FGFR2 (fibroblast growth factor receptor 2)
- FHL2 (four and a half LIM domains 2)
- GALR3 (galanin receptor 3)
- GATA3 (GATA binding protein 3)
- GZMB (granzyme B)
- HADHB (hydroxyacyl-CoA dehydrogenase trifunctional multienzyme complex subunit beta)
- HCG4B (HLA complex group 4B)
- HSPH1 (heat shock protein family H (Hsp110) member 1)
- ICAM3 (intercellular adhesion molecule 3)
- KDSR (3-ketodihydrosphingosine reductase)
- LHCGR (luteinizing hormone/choriogonadotropin receptor)
- MELK (maternal embryonic leucine zipper kinase)
- PIK3C3 (phosphatidylinositol 3-kinase catalytic subunit type 3)
- PPP1R17 (protein phosphatase 1 regulatory subunit 17)
- QTGAL (queuosine-tRNA galactosyltransferase)
- RAB11FIP2 (RAB11 family interacting protein 2)
- RUVBL1 (RuvB like AAA ATPase 1)
- SEC61A2 (SEC61 translocon subunit alpha 2)
- SMNDC1 (survival motor neuron domain containing 1)
- SNTB2 (syntrophin beta 2)
- TMEM267 (transmembrane protein 267)
- TNFRSF4 (TNF receptor superfamily member 4)
- URI1 (URI1 prefoldin like chaperone)
- ZNF451 (zinc finger protein 451)
- ZNF862 (zinc finger protein 862)
